K562 BARASERTIB 10UM 24H
Homo sapiens, Enrichr library Sciplex Drug Perturbation Signatures 2025

Set type: genes differentially expressed after treatment with a drug or compound
Resource: https://jaspar.elixir.no/

Up-regulated or higher (496):
SPPL2A, DHX9, SPTLC2, CNKSR3, ARIH1, STK38, NUMA1, LIN52, XPO7, COA1, UBN1, RHCE, SCAF4, AMMECR1, MED27, VPS13D, CCDC88A, MAP2K4, DOCK2, UBR2, ZFR, TM9SF4, CSDE1, SMIM44, GIT2,
MTCL2, RSRP1, UNK, DYNC2I1, ZNF346, PPP4R1, NFATC2, RBM39, SLCO2B1, RAP1B, ARHGAP12, CHD9, PIF1, RALGAPB, AMBRA1, CCNF, TPX2, CASK, UBE2L3, PDS5A, TMEM41A, TFRC, JARID2, SCLT1, OLA1,
SNX14, LPCAT3, BCAS3, RORA, MYO1D, SNX1, ARHGAP5, PSTPIP2, USP15, TRIP11, EVI5, FAM193A, PLCL1, RPRD1A, PNKD, SS18, SND1, EPHB4, FAM13B, TRIM56, ZMYM5, PTH2R, LIN28B, SLC2A13, SIPA1L1,
KDM2B, KPNA6, ORAI2, SART3, CD63, NUDCD3, ATXN7L1, DNAJB14, CAMTA1, FBXO11, EXOC6B, ZHX3, LARP1B, WDPCP, R3HDM2, MDM4, APPBP2, VPS13B, CLTC, PPP4R3A, SRPK2, ACYP2, CLASRP, ST3GAL3, MLXIP,
WWP2, FAM78A, PDSS2, DSCAM, LRCH3, SUMO2, NGLY1, R3HDM1, SAPCD2, QPRT, MPG, SLC44A5, PPP2R5E, IQGAP2, POU6F2, UBE2E1, NF1, TAOK3, POLR2A, ZNF33B, LDAH, GPBP1, FHIT, VPS37A, TANGO2,
GOLM2, PUM2, RBFOX2, SOAT1, EEIG2, ABL1, PRAME, UBR5, GOLGA4, KATNBL1, TMEM168, ZNRF1, CDC42BPA, STAT5B, CTSD, MFSD11, RERG, ZFAND6, OGA, RARS2, DAG1, KIAA1586, MUSK, PHF21A, KANSL3,
TNPO2, MAPKAPK2, BLTP1, DDI2, ATM, MYCBP2, SEM1, ADNP, TRIM33, POU2F1, AFF1, ANKRD27, RSBN1, HECTD4, PPHLN1, OSBP2, RHAG, ERCC8, KMT2E, ANKRD17, CLASP1, TLK1, PRELID2, PLCB1, BRIP1,
TRAK1, RBM4, CCDC66, RPL18A, TMEM245, UBAP2, MSI2, POGZ, RREB1, DNAJC1, WWOX, KLHL24, HSPG2, RPS19, CCNT2, ENOSF1, MMAB, NFIA, USP33, TMEM38B, ECI1, PSMA1, PAN3, SCAP, ZNF846,
MAU2, ARB2A, TMEM164, RAB8B, RABGAP1L, PPP3CB, SUSD1, PI4KA, DDX6, MON2, GALNT5, IMMP2L, LARP1, YIF1B, UBE3A, NUCKS1, BCR, HEATR5A, SBNO1, KCNT2, CUX1, PHLPP1, PIGL, NCOA1, MAPK1,
GDNF, PTTG1IP, KIAA1328, SPTA1, ZEB2, FAM133B, SLC11A2, PPME1, AP3B1, TMEM131L, RPRD2, PPM1F, UBE3C, RPL37, HM13, MTCH2, YIPF4, MANBA, ZNF407, NRBP1, ANAPC1, SINHCAF, TFDP2, CSNK1A1, TSLIG1,
TBC1D5, ELOVL6, ANKIB1, BLVRB, ATXN2, PPARA, NIPBL, HMBOX1, STRN, UBAC1, LRP12, RILPL1, POM121, TMEM135, LTBP1, PPARGC1A, SERTAD2, SWI5, WAC, ZC3H7B, LMBR1, LARS1, RPS6KC1, PRKAR2B, SMURF1,
XPR1, CNOT2, KIF13A, DHTKD1, CENPE, KDM6A, FBXL20, PMEPA1, CMTM6, AGPAT3, BMPR2, GPR137, PGPEP1, INVS, TTBK2, PRKCQ, ELP4, LRBA, CLTCL1, STX5, CNST, MINDY2, EHBP1, BZW2, PDSS1,
TTC28, PRR14L, PPIP5K2, TNRC6B, ARHGAP11B, MACROD1, FAM222B, HNRNPM, RFWD3, ARID1B, EZH1, PIBF1, KSR1, NEBL, NSMCE2, PROS1, CAMK2G, PRKN, EMC3, GLG1, GOLGB1, ANK1, GABRG3, PUM1, ANK3,
ATP6V0A2, AK1, MTHFR, CSTPP1, LGR4, ANKFY1, SFMBT2, TRPC1, GSE1, MOB1B, STXBP5, BCOR, GALNT10, SUMF1, GABPB2, TAB2, ZNF804B, PIP5K1B, FAM234A, ZNF277, MICU1, GPBP1L1, DNAH14, TBK1, PRKAR2A,
GPC5, PACS1, XRN1, RFX7, TRRAP, PPM1B, RALGAPA1, RAB5B, TSPAN14, WBP11, COG5, KAT6A, CLEC16A, GNAQ, SNX6, ASXL2, PKN2, NAV1, KPNA1, CRPPA, GYPE, HSDL2, PRR11, LYPLA1, GCN1,
EIF4E, FCHSD2, IGF2R, SLC35D4, TRA2B, TOP2A, SPATS2, HECTD1, IWS1, DNM1, WT1, EHD1, HUWE1, TENT4A, YTHDF2, NT5C3A, CCNT1, CNOT4, SYNGAP1, ATXN7, FYB1, MCU, USP49, CNOT6, ELF2,
SNAP29, PARD3B, OXNAD1, FBXO22, PAXIP1, SYCP2, RAB27B, BBS9, BMPR1A, WIPI2, KEL, SLMAP, CAMKMT, PIGU, NCOA6, APTX, USP24, USP8, SPECC1, SLC19A1, GNPAT, ZZZ3, PITPNA, DARS1, CAPZA2,
TRA2A, BAZ2B, MARCHF7, TTC21B, PPP1R9B, PLEKHA5, VWDE, RHD, SNRPD3, AGO3, FASTKD1, SCAND3, COPB2, SIK3, RAB6A, PCMT1, GALNT15, CNNM2, PSEN1, AGPAT4, KMT2A, SIRAL2, NAA25, CELF1, SOX6,
ATP1B3, TCF12, UBE3D, MEF2C, RCC1, GAD1, LIMK1, MARCHF8, SMC6, CLNS1A, PGRMC2, MALSU1, SGMS1, SERPINB6, DNAJC9, ZCCHC7, ZYG11B, AKAP9, LRRFIP2, PPP6R3, ZNF562, WNT5B, CENPF, PDPK1, ATP11A,
ATAD2B, N4BP2L2, ZBTB7A, MARK3, REV3L, ADGRV1, FNBP4, BABAM2, TXNL4B, ANO10, XRRA1, MBTD1, ASPM, KMT2C, ASH1L, HERC1, HP1BP3, ST8SIA6, BCL2L13, TFR2, NUFIP2

Down-regulated or lower (499):
EGR1, ECPAS, EIF4G1, CASS4, GNPDA1, SQSTM1, TCOF1, DLG1, AAK1, HMGA1, RAB7A, KDM5B, GLRX3, SCFD2, LIMS1, PRC1, BACH2, GMPR, XKR3, TACC1, LYRM4, XRCC5, SZRD1, RPS6, CD55,
HSPA5, SDHAF3, RPL7A, ATP11C, SACK1A, ACSL4, ZC3H4, HSPA8, NAA15, SMARCA5, SCN9A, TGOLN2, MED15, UQCRH, CSMD1, SCFD1, ARID4B, MLH3, QKI, CALR, HSP90AB1, RPS7, NLN, SQLE, BRD4,
ARID3A, XPO6, ATP5MC2, PUM3, CDC45, CCT8, ZMYM1, SOS1, EMC1, SERBP1, CCDC14, FOXO3, BMP2K, ADGRB3, PHKB, FAM177A1, MACF1, KIF1B, BLM, PRRC2A, PIKFYVE, PTPRB, CHAF1A, PRMT5, RAI14,
UTP20, TOX4, TTC27, FBXO17, CENPK, UQCRC1, RPL9, AIG1, KNTC1, RPS14, HDAC8, NAP1L1, EFR3A, USP12, TNIK, CREBBP, DCHS2, RIPOR3, RRP15, RPSA, PIP4K2A, NSD1, TCF7L2, STIP1, DCTN4,
JMJD1C, RNF168, TIMM17A, RPS3, PCTP, MCM7, CHCHD10, SRSF4, EPB41, DBF4B, PTPRA, HDAC1, FDPS, TAF2, FKBP15, GAB2, SLC6A6, CD46, RELN, ACLY, ARHGAP6, SMAP2, GATD1, PTBP3, CHD7,
ESRRB, DIAPH1, TCP1, TFCP2, ZNF215, SPATS2L, EHMT1, GAPDH, RNF213, CENPP, MED13, POLR3D, HBG1, RPL18, RPS20, NIBAN1, RAB10, PSMD2, ARHGAP1, UBR4, ITPRIP, MCM10, PPP6R2, RPS6KA5, RPS2,
RPS5, POLR3A, DSG2, NT5C2, SLC20A1, MND1, MRPL13, PPIB, STRIP2, ENO1, TNPO3, DOCK8, CAPN2, NSRP1, PHACTR2, RRP12, ZCCHC17, PSMD11, ATAD3A, SSR4, CHORDC1, HLTF, RAB11FIP1, POTEF, CHML,
PPARD, ACTN4, G3BP1, TELO2, ASPH, FNBP1, EML4, CREM, AHCTF1, HNRNPU, PTPRC, GLUL, METTL2A, CHD4, SAE1, SMYD3, DNPEP, RHBDD2, STK24, CENPC, SEL1L3, VIM, ALDH1A2, LRRC8B, ZFAND3,
RBBP4, VCL, SUCLG2, HAT1, CBFB, ABL2, CDH12, TRIM14, FAR1, MAN1A1, SEC22A, MRTO4, PTK2B, PRKCA, PPA2, PRKD3, AK2, TGFB1, ANTXR2, FAM20B, HSP90AA1, ASAP1, PRKDC, RPS8, HBG2,
ACO2, CCDC91, SLC23A1, RPLP1, UEVLD, CCNY, ANO6, COPA, CCND3, ARIH2, AHI1, PDLIM5, CALN1, RPS26, PUS7, KLHDC10, SLC25A21, NSMAF, CNTN5, TXNRD1, PRPF40A, ADAMTS14, CCDC57, TSPAN17, RPLP2,
TAF15, ZNF804A, ZNF518B, SBF2, MOB3B, KDM1A, MTRF1, SMARCAD1, SCD, USP47, RFC2, RBM19, NBAS, RAPGEF1, ZCCHC10, ADAMTS3, NUP205, PRDX5, ANKRD11, TBC1D22A, SGO1, BHLHE40, ARG2, EEFSEC, KIF2A,
INSIG1, RPLP0, LONP1, EGLN3, NARS2, GLMN, CHD1, TOP2B, CTNNA1, EXO1, KIAA0319L, FAF1, TUBA1B, KNL1, PDCD11, TTC7B, HMGCS1, VASP, STIL, TPP2, MAML2, PTP4A2, SLC6A8, ACBD3, GTF2IRD1,
CCDC18, KCTD20, MARK2, UAP1, PARG, CEP85L, GSR, TNFRSF8, CANX, PRR16, RAB27A, EIF3A, CEP135, FNDC3B, RNF144A, PCSK6, YES1, SUPT6H, DNAJC7, MGAT5, ENPP3, ACSL3, DROSHA, UCHL5, SEC23B,
DYNC1H1, KPNB1, RCL1, ABCC4, GDI2, KHDC4, USP32, CEP83, ATP2B4, ROCK2, PSMB3, GMNN, RPS11, BMS1, LSM2, NUP210, EXOC6, CRADD, MAGI3, WDR45, RPL22, UBA6, CCT4, CMBL, RERE,
CAMSAP2, ACSS2, TIMP1, ALG13, ADGRE2, RPL38, CRKL, NR2F2, TOMM6, UCK2, SEC24A, SPIDR, ECE1, UXS1, DDIT4, PXDN, INO80, NDUFB9, SCARB1, RPL29, AP2A1, PLIN3, ARHGAP21, S100PBP, FTL,
REPS1, LSM12, IQGAP1, PKM, HSP90B1, RBMX, FLNA, CR1L, RACK1, WDR12, YLPM1, SUZ12, AKAP11, FAF2, AFG2A, MFN2, NRDC, CAPRIN1, ANKRD13C, GTF2F1, CEP295, YDJC, SRGAP2, CLASP2, SET,
RPL19, RAD54L, ELOB, HOMER1, UTRN, SETX, SRRM2, USP9X, HNRNPF, EP300, ITGA5, SLC2A3, MCM4, RPL15, TOMM20, TIAM2, GART, KHSRP, FLNB, NRIP1, FAM13A, EEF2, TMSB10, PPP2R5A, DHX34,
PRRC2C, RPL30, STX3, SENP7, DNM2, YEATS2, SLC25A17, SRGN, METAP1, XPO5, TRAF3, FDFT1, GTF2H1, DNAJC6, INTS11, CAPNS1, ITFG1, TMED10, RNASE3, ESYT2, ACBD6, HBZ, SPTBN1, CLIP2, TAF1D,
ZNF121, SCG3, GLO1, KCNQ5, TMEM273, DCAF7, HNRNPC, COX7A2, THRB, SLC5A3, EIF3I, ZCCHC14, VPS72, TCF25, WRN, RBBP7, SCAI, MBOAT2, CDCP1, OSBPL3, GBE1, NDUFS4, RHOH, EIF5AL1, FBXL13,
ST6GAL1, POC1B, COX7A2L, SLC25A16, MASTL, GALNT2, H2BC8, LIMA1, RYR1, ZMYND8, TPM4, RPL3, TNFRSF10A, CMSS1, POLA1, INPP5A, EPHB6, RRM1, HDLBP, MARCHF3, PRKCB, LRP5, EEA1, RPL28
